LJP009 PC3 24H-JNK-IN-5A-10
Homo sapiens, Enrichr library LINCS L1000 Chem Pert

Set type: genes differentially expressed after treatment with a drug or compound
Resource: https://clue.io/

Up-regulated or higher (86):
JADE2, CSRP1, PDLIM5, AURKA, PAWR, MT1G, IGF1R, CERK, FADS3, LBH, CHAC1, GLIPR1, CAV1, NTS, GRWD1, CXCR4, THBS1, DLK1, PDIA5, YKT6, RBKS, DKK1, PTX3, DLC1, WDR1,
GAL, KRT81, CAV2, PROM1, SLC75A1, KLHDC10, HOMER1, EPAS1, AXL, RHOF, ANGPT1, CCNB2, LIMS1, LAPTM4B, CRIM1, PLK1, OXTR, RGS4, KIF20A, KIF14, FSCN1, POSTN, CCN2, HSPA8, CXCL3,
MT1M, DUSP1, SERPINE1, SLC7A1, FOXO1, SPAG5, PPP2CB, MT1E, AKR1B1, RALBP1, IL7R, FERMT2, EFEMP1, CXCL2, LOX, TBC1D1, LAMP1, MT1HL1, F3, UBE2S, IGFBP1, FSTL1, NNMT, CHIC2, NMU,
MT1H, PODXL, CRISPLD2, ADGRA3, RFTN1, GNB1, CDA, CCN1, CDC20, YES1, MT1F

Down-regulated or lower (134):
AGR2 AHCY AKR1C1 AKR1C2 AKR1C3 ALDH1A1 ALDH2 ALDH3A1 ALDH3A2 AMACR ANG ANO1 AQP9 AR ASPN BLNK C1QTNF3 CAMK2N1 CCNE2 CCR1 CD200 CD24 CD58 CDK1 CENPU
CEP15 CFB CFH CGRRF1 CLU COL1A2 COLEC12 CPD CREB1 CRIP1 CSTA CTSK CYB5A CYP1B1 DTL DUSP6 ECHDC2 EGFL6 ETV1 EXOSC4 F13A1 FAM162A FIS1 FOXF1 FRY
FXYD3 GAS7 GINS1 GLUL GPX2 GREM1 GSPT2 GSTA4 GSTT1 GUCY1A1 GUCY1B1 H4C3 HES1 HILPDA HPGD ID2 IDH1 IFITM1 IGFBP2 IL1B IL1RN KCNJ2 KLF4 KRT13 LOC339290
LPAR6 LTF MAPKAPK3 MAPT MBP MCM2 MCM3 MCM5 MCM6 MKNK1 MMP1 MSH6 MSMB MUC5B NAMPT NQO1 NREP PAK1 PCLAF PCNA PIK3C2B PLEK POLE2 PPIF PTGIS
PYCARD RAB20 RAB40B RAD51AP1 RNASE1 RNASE4 RRM2 S100A8 S100A9 SELENBP1 SERPINE2 SERPINF1 SLC5A6 SNRPB SPAG4 SPARC STEAP1 SULF1 TARBP1 TCN1 THBD THBS2 THTPA TMEM45A TNFAIP6
TOMM70 TOP2A TOR1AIP1 TSPAN6 UBE2A UBE2C WNT5A ZNHIT1 ZWINT
